Organism: Homo sapiens
Source: Enrichr library LINCS L1000 Chem Pert
Set type: genes differentially expressed after treatment with a drug or compound
Resource: https://clue.io/

Up-regulated or higher (99):
- CYP51A1 (cytochrome P450 family 51 subfamily A member 1)
- NPHP4 (nephrocystin 4)
- CCNA1 (cyclin A1)
- APOE (apolipoprotein E)
- EIF3A (eukaryotic translation initiation factor 3 subunit A)
- ELOC (elongin C)
- VCAM1 (vascular cell adhesion molecule 1)
- PRPF4 (pre-mRNA splicing tri-snRNP complex factor PRPF4)
- DR1 (down-regulator of transcription 1)
- ARIH1 (ariadne RBR E3 ubiquitin protein ligase 1)
- HSPH1 (heat shock protein family H (Hsp110) member 1)
- HAB1
- TAF9B (TATA-box binding protein associated factor 9b)
- GOLGA1 (golgin A1)
- KIF18B (kinesin family member 18B)
- CACNB2 (calcium voltage-gated channel auxiliary subunit beta 2)
- CCNC (cyclin C)
- NPM1 (nucleophosmin 1)
- C2CD2L (C2CD2 like)
- APBA1 (amyloid beta precursor protein binding family A member 1)
- WWC2 (WW and C2 domain containing 2)
- ATP5MG (ATP synthase membrane subunit g)
- EPOR (erythropoietin receptor)
- ANKRD26 (ankyrin repeat domain 26)
- LAMA3 (laminin subunit alpha 3)
- NABP2 (nucleic acid binding protein 2)
- FBXO24 (F-box protein 24)
- AKAP8L (A-kinase anchoring protein 8 like)
- RASA1 (RAS p21 protein activator 1)
- FZD9 (frizzled class receptor 9)
- ACOX1 (acyl-CoA oxidase 1)
- CS (citrate synthase)
- TGM2 (transglutaminase 2)
- H2AX (H2A.X variant histone)
- GADD45A (growth arrest and DNA damage inducible alpha)
- DNAH3 (dynein axonemal heavy chain 3)
- ATAD2 (ATPase family AAA domain containing 2)
- CDO1 (cysteine dioxygenase type 1)
- TAF1D (TATA-box binding protein associated factor, RNA polymerase I subunit D)
- BAX (BCL2 associated X, apoptosis regulator)
- LINC00115 (long independently transcribed non-coding RNA 115)
- MYG1 (MYG1 exonuclease)
- ACKR4 (atypical chemokine receptor 4)
- AHCYL2 (adenosylhomocysteinase like 2)
- CHML (CHM like Rab escort protein)
- HELZ (helicase with zinc finger)
- AAK1 (AP2 associated kinase 1)
- GHR (growth hormone receptor)
- EID1 (EP300 interacting inhibitor of differentiation 1)
- DMWD (DM1 locus, WD repeat containing)
- GORASP2 (golgi reassembly stacking protein 2)
- CD33 (CD33 molecule)
- C1orf35 (chromosome 1 open reading frame 35)
- AURKA (aurora kinase A)
- NFIB (nuclear factor I B)
- SLC14A2 (solute carrier family 14 member 2)
- DCTN5 (dynactin subunit 5)
- GNB5 (G protein subunit beta 5)
- IER3 (immediate early response 3)
- OAT (ornithine aminotransferase)
- CAST (calpastatin)
- HERC6 (HECT and RLD domain containing E3 ubiquitin protein ligase family member 6)
- IGHM (immunoglobulin heavy constant mu)
- GRIK1 (glutamate ionotropic receptor kainate type subunit 1)
- NEUROG3 (neurogenin 3)
- IL13RA1 (interleukin 13 receptor subunit alpha 1)
- ARFIP2 (ARF interacting protein 2)
- SCYL3 (SCY1 like pseudokinase 3)
- COPS8 (COP9 signalosome subunit 8)
- CACNA1D (calcium voltage-gated channel subunit alpha1 D)
- COPS7B (COP9 signalosome subunit 7B)
- CCND2 (cyclin D2)
- BLTP1 (bridge-like lipid transfer protein family member 1)
- STX1A (syntaxin 1A)
- NUDT7 (nudix hydrolase 7)
- LILRB3 (leukocyte immunoglobulin like receptor B3)
- CCDC144A (coiled-coil domain containing 144A)
- CPNE6 (copine 6)
- HELLS (helicase, lymphoid specific)
- DSN1 (DSN1 component of MIS12 kinetochore complex)
- GBE1 (1,4-alpha-glucan branching enzyme 1)
- BBIP1 (BBSome interacting protein 1)
- APIP (APAF1 interacting protein)
- DNTTIP2 (deoxynucleotidyltransferase terminal interacting protein 2)
- TEDC2 (tubulin epsilon and delta complex 2)
- HES1 (hes family bHLH transcription factor 1)
- CAPN9 (calpain 9)
- APAF1 (apoptotic peptidase activating factor 1)
- BMP10 (bone morphogenetic protein 10)
- NAXD (NAD(P)HX dehydratase)
- CPOX (coproporphyrinogen oxidase)
- CPN2 (carboxypeptidase N subunit 2)
- BNIP3 (BCL2 interacting protein 3)
- AOX1 (aldehyde oxidase 1)
- PLS1 (plastin 1)
- AK2 (adenylate kinase 2)
- C6orf120 (chromosome 6 open reading frame 120)
- CLDN15 (claudin 15)
- ARID1A (AT-rich interaction domain 1A)

Down-regulated or lower (129):
- HRC (histidine rich calcium binding protein)
- JPT2 (Jupiter microtubule associated homolog 2)
- AKT3 (AKT serine/threonine kinase 3)
- APC2 (APC regulator of Wnt signaling pathway 2)
- CSPG5 (chondroitin sulfate proteoglycan 5)
- ACTR2 (actin related protein 2)
- ADM (adrenomedullin)
- AASDHPPT (aminoadipate-semialdehyde dehydrogenase-phosphopantetheinyl transferase)
- RFX5 (regulatory factor X5)
- CYSLTR2 (cysteinyl leukotriene receptor 2)
- EIF4A1 (eukaryotic translation initiation factor 4A1)
- EIF2B3 (eukaryotic translation initiation factor 2B subunit gamma)
- CACNA1I (calcium voltage-gated channel subunit alpha1 I)
- RECK (reversion inducing cysteine rich protein with kazal motifs)
- GABRR2 (gamma-aminobutyric acid type A receptor subunit rho2)
- CALY (calcyon neuron specific vesicular protein)
- DOK4 (docking protein 4)
- ABCA5 (ATP binding cassette subfamily A member 5)
- EIF1AX (eukaryotic translation initiation factor 1A X-linked)
- AIMP2 (aminoacyl tRNA synthetase complex interacting multifunctional protein 2)
- NUSAP1 (nucleolar and spindle associated protein 1)
- FOXG1 (forkhead box G1)
- ACVR1 (activin A receptor type 1)
- CDC14B (cell division cycle 14B)
- BBIP1 (BBSome interacting protein 1)
- DCAF8 (DDB1 and CUL4 associated factor 8)
- TSPAN3 (tetraspanin 3)
- NIPSNAP1 (nipsnap homolog 1)
- FBXO11 (F-box protein 11)
- NALF2 (NALCN channel auxiliary factor 2)
- C2 (complement C2)
- CDC23 (cell division cycle 23)
- KEAP1 (kelch like ECH associated protein 1)
- HEMK1 (HemK methyltransferase 1, mitochondrial release factors N(5)-glutamine)
- FAM153A (family with sequence similarity 153 member A)
- GADD45B (growth arrest and DNA damage inducible beta)
- ADRB3 (adrenoceptor beta 3)
- RAB11FIP2 (RAB11 family interacting protein 2)
- GET1 (guided entry of tail-anchored proteins factor 1)
- CHRNA5 (cholinergic receptor nicotinic alpha 5 subunit)
- TMCO1 (transmembrane and coiled-coil domains 1)
- BHLHE40 (basic helix-loop-helix family member e40)
- CRBN (cereblon)
- AP3D1 (adaptor related protein complex 3 subunit delta 1)
- ATP11A (ATPase phospholipid transporting 11A)
- NTRK2 (neurotrophic receptor tyrosine kinase 2)
- BCR (BCR activator of RhoGEF and GTPase)
- GAA (alpha glucosidase)
- SMNDC1 (survival motor neuron domain containing 1)
- MVB12B (multivesicular body subunit 12B)
- FGA (fibrinogen alpha chain)
- ADCY2 (adenylate cyclase 2)
- FAM149B1 (family with sequence similarity 149 member B1)
- RBM6 (RNA binding motif protein 6)
- CREBBP (CREB binding lysine acetyltransferase)
- CHD3 (chromodomain helicase DNA binding protein 3)
- ALX3 (ALX homeobox 3)
- CLN3 (CLN3 lysosomal/endosomal transmembrane protein, battenin)
- CHIC2 (cysteine rich hydrophobic domain 2)
- RBM12B (RNA binding motif protein 12B)
- CDX1 (caudal type homeobox 1)
- ZNF395 (zinc finger protein 395)
- KCNK5 (potassium two pore domain channel subfamily K member 5)
- CDC40 (cell division cycle 40)
- KLHL21 (kelch like family member 21)
- AHSP (alpha hemoglobin stabilizing protein)
- CCHCR1 (coiled-coil alpha-helical rod protein 1)
- VAV3 (vav guanine nucleotide exchange factor 3)
- ARHGEF3 (Rho guanine nucleotide exchange factor 3)
- NPR2 (natriuretic peptide receptor 2)
- NR4A2 (nuclear receptor subfamily 4 group A member 2)
- HLA-DMA (major histocompatibility complex, class II, DM alpha)
- TPI1 (triosephosphate isomerase 1)
- HGD (homogentisate 1,2-dioxygenase)
- ATP5F1D (ATP synthase F1 subunit delta)
- BCLAF1 (BCL2 associated transcription factor 1)
- GABRB3 (gamma-aminobutyric acid type A receptor subunit beta3)
- URI1 (URI1 prefoldin like chaperone)
- ITSN2 (intersectin 2)
- CD28 (CD28 molecule)
- DIP2C (DIP2 acetate--CoA ligase C (putative))
- ASGR1 (asialoglycoprotein receptor 1)
- EIF3M (eukaryotic translation initiation factor 3 subunit M)
- DEGS1 (delta 4-desaturase, sphingolipid 1)
- ADD3 (adducin 3)
- DAXX (death domain associated protein)
- NALF1 (NALCN channel auxiliary factor 1)
- MRPL20 (mitochondrial ribosomal protein L20)
- CAMSAP1 (calmodulin regulated spectrin associated protein 1)
- SMIM2 (small integral membrane protein 2)
- TUBB6 (tubulin beta 6 class V)
- MAPKAPK2 (MAPK activated protein kinase 2)
- JMJD6 (jumonji domain containing 6, arginine demethylase and lysine hydroxylase)
- AASS (aminoadipate-semialdehyde synthase)
- CEACAM5 (CEA cell adhesion molecule 5)
- GPATCH1 (G-patch domain containing 1)
- LINC01565 (long independently transcribed non-coding RNA 1565)
- ARHGAP25 (Rho GTPase activating protein 25)
- CRHR1 (corticotropin releasing hormone receptor 1)
- BIRC3 (baculoviral IAP repeat containing 3)
- GPAA1 (glycosylphosphatidylinositol anchor attachment 1)
- USP14 (ubiquitin specific peptidase 14)
- DMAC2L (distal membrane arm assembly component 2 like)
- CROCC (ciliary rootlet coiled-coil, rootletin)
- CDHR1 (cadherin related family member 1)
- ELK4 (ETS transcription factor ELK4)
- APEX1 (apurinic/apyrimidinic endodeoxyribonuclease 1)
- COMT (catechol-O-methyltransferase)
- FMO2 (flavin containing dimethylaniline monoxygenase 2)
- BCL10 (BCL10 immune signaling adaptor)
- ASMT (acetylserotonin O-methyltransferase)
- FHL2 (four and a half LIM domains 2)
- CYP2A7P1 (cytochrome P450 family 2 subfamily A member 7 pseudogene 1)
- AMACR (alpha-methylacyl-CoA racemase)
- PTMA (prothymosin alpha)
- CUL9 (cullin 9)
- CTF1 (cardiotrophin 1)
- SGF29 (SAGA complex associated factor 29)
- CTRL (chymotrypsin like)
- BRF2 (BRF2 general transcription factor IIIB subunit)
- ADSL (adenylosuccinate lyase)
- HINT1 (histidine triad nucleotide binding protein 1)
- DEFB1 (defensin beta 1)
- ERLIN1 (ER lipid raft associated 1)
- CYLD (CYLD lysine 63 deubiquitinase)
- SH3BP5 (SH3 domain binding protein 5)
- CHRNG (cholinergic receptor nicotinic gamma subunit)
- ALOX5AP (arachidonate 5-lipoxygenase activating protein)
- UTP25 (UTP25 small subunit processome component)

Gene set: CPC006 EFO27 6H-hdac6 inhibitor isox-10.0
